BC-02-WF67_0.1uM
Homo sapiens, Harmonizome dataset NIBR DRUG-seq U2OS MoA Box Gene Expression Profiles

Dose=0.1uM, Dilazep, Adenosine Reuptake Inhibitor targeting SLC29A1, SLC29A2 (Novartis, 3074)

Link: https://pubchem.ncbi.nlm.nih.gov/compound/3074
Set type: drug perturbation
Association: gene-drug perturbation associations by differential expression of gene following drug perturbation
Measurement: gene expression by RNA-seq

Increased expression (12):
- JPT1 (Jupiter microtubule associated homolog 1)
- HSP90AB1 (heat shock protein 90 alpha family class B member 1)
- RPS11 (ribosomal protein S11)
- LSM7 (LSM7 homolog, U6 small nuclear RNA and mRNA degradation associated)
- BLVRB (biliverdin reductase B)
- MYL2 (myosin light chain 2)
- RHOG (ras homolog family member G)
- RPL31 (ribosomal protein L31)
- RFESD (Rieske Fe-S domain containing)
- PGP (phosphoglycolate phosphatase)
- CIAO2B (cytosolic iron-sulfur assembly component 2B)
- RPL11 (ribosomal protein L11)

Decreased expression (1):
- SMG1 (SMG1 nonsense mediated mRNA decay associated PI3K related kinase)
